# CPC008 HEPG2 6H-ncgc00186101-01-10.0

Organism: Homo sapiens
Source: Enrichr library LINCS L1000 Chem Pert
Set type: genes differentially expressed after treatment with a drug or compound
Resource: https://clue.io/

Up-regulated or higher (44):
- AKIRIN2-AS1
- ANGPT2 (angiopoietin 2)
- ANXA2P1 (annexin A2 pseudogene 1)
- ANXA2P2 (annexin A2 pseudogene 2)
- APOBEC3A (apolipoprotein B mRNA editing enzyme catalytic subunit 3A)
- ARHGAP25 (Rho GTPase activating protein 25)
- ARIH1 (ariadne RBR E3 ubiquitin protein ligase 1)
- ART3 (ADP-ribosyltransferase 3 (inactive))
- ASB6 (ankyrin repeat and SOCS box containing 6)
- ASF1B (anti-silencing function 1B histone chaperone)
- ATXN2L (ataxin 2 like)
- AVIL (advillin)
- BCS1L (BCS1 ubiquinol-cytochrome c reductase complex chaperone)
- BMP10 (bone morphogenetic protein 10)
- BNC2 (basonuclin zinc finger protein 2)
- C1orf35 (chromosome 1 open reading frame 35)
- C2orf68 (chromosome 2 open reading frame 68)
- CASKIN2 (CASK interacting protein 2)
- CASP6 (caspase 6)
- CCKBR (cholecystokinin B receptor)
- CCNF (cyclin F)
- CD24 (CD24 molecule)
- CEP97 (centrosomal protein 97)
- CLDN15 (claudin 15)
- CLN3 (CLN3 lysosomal/endosomal transmembrane protein, battenin)
- CPN2 (carboxypeptidase N subunit 2)
- CYP1A2 (cytochrome P450 family 1 subfamily A member 2)
- CYP51A1 (cytochrome P450 family 51 subfamily A member 1)
- DPYSL4 (dihydropyrimidinase like 4)
- FN1 (fibronectin 1)
- GP9 (glycoprotein IX platelet)
- HESX1 (HESX homeobox 1)
- IFT81 (intraflagellar transport 81)
- IGF1R (insulin like growth factor 1 receptor)
- ITGB4 (integrin subunit beta 4)
- KANSL1L (KAT8 regulatory NSL complex subunit 1 like)
- OPLAH (5-oxoprolinase, ATP-hydrolysing)
- P2RY13 (purinergic receptor P2Y13)
- PAGR1 (PAXIP1 associated glutamate rich protein 1)
- PAIP1 (poly(A) binding protein interacting protein 1)
- PTK2B (protein tyrosine kinase 2 beta)
- PTPRF (protein tyrosine phosphatase receptor type F)
- SPATA6 (spermatogenesis associated 6)
- USP14 (ubiquitin specific peptidase 14)

Down-regulated or lower (33):
ADRB3, AP1S1, AP3S2, CCL18, CHEK1, COX7C, CUL9, DDR2, ELOC, FOXM1, GFRA3, HSPA13, IGFBP1, IL13RA1, KCNK7, KRIT1, OR2W1, OXCT1, PRB1, PTPRA, RETREG2, SLC25A16, SMYD3, TATDN2, TBPL1,
TNPO2, ZNF783, ZNF79, ZNHIT2, ZNHIT3, ZNHIT6, ZSCAN12, ZSCAN18
